Organism: Mus musculus
Source: Enrichr library SysMyo Muscle Gene Sets
Set type: genes differentially expressed in disease samples or models against controls
Resource: http://sys-myo.rhcloud.com/

Up-regulated or higher (190):
Tnip1, Serpine2, Psmd12, Kctd6, Elovl1, Thumpd1, Pals2, Anxa1, Pdlim3, Frs2, Morc3, Medag, Rpl15, Thoc7, Pi4ka, A430005L14Rik, Dkk3, Ccnb1ip1, Rabgap1l, Uba5, Ppm1m, Olfml2b, Ift57, Esyt2, LHFP,
Tbce, Vamp4, Cables2, Usp47, Myh7, Hnrnpdl, Ngrn, Stbd1, Fgd5, Cul4b, Chd9, Card6, Srpx, Sln, Gmpr2, Clk4, 1700025G04Rik, Tdp2, Dhx16, Nol11, Pus7, Myh11, Trim41, Pbrm1, Fmo2,
Neat1, Adat2, Zcchc2, Hps4, Imp3, Rnase4, Cacna1c, Pgap4, Ttc12, Malat1, Myl4, Nucb2, Ccdc181, Smim19, Cog3, Osbpl3, Hnrnph3, Ccl11, Fhl1, Ddx50, Heg1, Cul1, Vbp1, Fbxo9, Sirt7,
Arl6ip4, Wdfy1, Supt16, Ppp1r3b, Ecrg4, Pgp, Stk39, Anapc4, Mov10l1, Asrgl1, Brd8, Tmem51, Nsmce2, Setd1b, Raf1, Rock1, Atp6ap2, Prpf31, Lyplal1, Cep57, Fhip2b, Hddc3, Ddx39a, Tagln, Hemk1,
Fgl2, Egr1, Cd47, Slc17a5, Zcchc8, Dnase1l1, Gars1, Ppil4, Arl6, Rbm45, Leng1, Pank4, Ttc13, Ppp4r2, Vwf, Lmo4, Fmo1, Ap1s2, Abhd1, Cytl1, AI464131, Enah, Angel2, Zfp692, Ccn3,
Gnai1, Fam107a, Bex1, Efemp1, Ddx20, Sap30, F11r, Msc, Rasl11b, Adcy6, Chd1l, Tbca, Sulf2, Cnn1, Pdgfra, Rab34, Ttc5, Cfd, Trpm7, Nudt4, Snrpa1, Acta2, Pnn, Ppm1e, Dcn,
Cnst, Id2, Niban1, Commd6, Smc5, Cyp2e1, Adprm, Vegfc, Kcnh2, Ms4a4d, Rbp7, Nppa, Cnksr3, Rcor3, Prg4, Tcf21, Pnp, Ripor1, Chd2, Rbm34, Tmem87a, Abracl, Map3k5, Flcn, Sccpdh,
Penk, Myl7, Cln5, Mtus2, Oard1, Paip1, Fam8a1, Mcm3ap, C3, Csrp2, Hp, Bambi, Slc25a40, Tsr1, Prr13

Gene set: MGS1181 Murine age10w heart Lmna H222P knockin EDMD model heterozygous v control GSE6397
Study: GSE6397
